Set: CPC006 PC3 6H-nsc 23766-160.0
Species: Homo sapiens
Database: Enrichr library LINCS L1000 Chem Pert
Set type: genes differentially expressed after treatment with a drug or compound
Resource: https://clue.io/

Up-regulated or higher (38):
SEC63, PLS1, ARHGAP12, HACL2, CCDC144A, SFRP1, HMGA2, NFIB, PTMA, DDX31, H2BC4, PGGHG, SPICE1, NPR1, NKAPD1, DCAF11, F3, DNAH3, CLCNKB, BCL7C, PTK2B, NPY4R, CPD, KRIT1, CCDC30,
ACTL7A, CHD8, GLO1, KERA, CEP76, DNMT1, KIF22, TCERG1, AGL, IL27RA, LMO4, DICER1, SIGLEC8

Down-regulated or lower (25):
ACTB, ADCY2, ATF1, CARMIL1, CYP2C9, DCPS, DLEC1, DSN1, ERN1, FGA, FZD1, HNRNPH3, HTR5A, KLHL21, MAPKAPK2, NPAS2, NUS1P3, OXA1L, PLCB3, RECK, TP53BP1, ZNF783, ZNF79, ZNHIT2, ZNHIT6
